# LJP005 PC3 24H-CGP-60474-1.11

Organism: Homo sapiens
Source: Enrichr library LINCS L1000 Chem Pert
Set type: genes differentially expressed after treatment with a drug or compound
Resource: https://clue.io/

Up-regulated or higher (183):
ACKR3, ADA2, ADAMTS1, ADH1B, AGPAT1, ALDH5A1, ALOX5, ANXA4, AP3S1, ATF3, BEX1, BSG, C3, C7, CALD1, CAV1, CCL20, CCN1, CCN2, CD200, CD38, CDH6, CFB, CHMP1B, CHST1,
CLIC5, CLU, COL11A1, COL18A1, COL1A1, COL6A1, COL6A3, CP, CPE, CSF2RB, CSRP2, CXCL10, CXCL13, CXCL2, CXCL8, CXCL9, CYBA, CYBRD1, DDOST, EGR1, EGR3, EIF5A, ELANE, ENPP2, EPAS1,
EPCAM, EPHX1, F13A1, F8, FBLN1, FECH, FGA, FGG, FLRT2, FMO2, FOSB, GADD45B, GAS6, GNB5, GNG11, GPM6A, GPNMB, GPX3, GSN, GSTA1, GSTM3, GUSBP3, H1-2, HBE1, HEXA,
HLA-DPB1, HLA-DQA1, HLA-DQB1, HMGN5, IDH2, IDO1, IDS, IGFBP2, IGFBP3, IGHM, IKZF1, IL1R1, INHBA, ITM2A, ITM2C, KCNK3, LAMP1, LDOC1, LOX, LTB, MAGEA3, MAGEA6, MAN1A1, MDFIC, ME2,
MEIS2, METRN, MME, MMP9, MN1, MUC16, MXI1, NME4, NPR1, NQO2, NR4A1, NR4A2, NR4A3, NT5DC2, NTS, NUCB1, OLFM4, ORM1, PCOLCE2, PDK4, PHKB, PLAGL1, PLD3, PLVAP, PRAF2,
PRAME, PROS1, PSENEN, PSPH, PTPRC, QPCT, RAB31, RARRES2, RGCC, RGS16, RHOQ, RNASE1, RNF130, ROBO1, RPS5, RRAGD, SCG5, SCGB1A1, SCNN1A, SELENBP1, SELENOP, SERPINA1, SERPINA3, SERPINA5, SERPINE1,
SERPINF1, SERPING1, SERPINI1, SFRP4, SFTPA2, SFTPB, SFTPC, SH3BGRL, SIK1, SLC6A8, ST13, SULF1, TBC1D9B, TFPI2, TGFBI, THY1, TIMP3, TMBIM6, TMEM47, TNFAIP3, TPGS2, TPM2, TPP1, TRBC1, TSPAN7,
TUSC3, UBE2B, UCHL1, VAV3, VEGFA, WASF3, ZBED2, ZNF467

Down-regulated or lower (119):
KRT6B, CDC25B, SPRY2, DUSP6, BLCAP, SPRR1A, S100A7, RAE1, MTERF3, HSPA2, RAB14, RNPS1, CCNA2, MYBPC1, HSPA8, PPFIBP2, TMX4, UTP3, KRT15, LIPG, USP7, ATMIN, PNP, LBR, ZNF185,
SNRPB2, DNAJA1, CX3CR1, CREB1, KIF20A, SOX4, ABCF3, CHORDC1, MGLL, LDLR, HSD17B2, SLC5A3, RAB4A, SFN, DLGAP5, ZDHHC7, CBR3, IMP3, KEAP1, FEN1, COG2, CDCA4, ACBD3, TFAP2C, SERPINB5,
TSC22D2, AMD1, MAPK6, SRSF2, ARHGEF3, AKAP1, SNX5, UBE2C, TRAPPC3, HMGCS1, RAP2B, SNRPB, TMPO, SUV39H1, ADRB2, CDC20, MARCKS, SLC1A1, RIOX1, RAN, DNAJB1, NOP56, CA12, PLIN2, CDC25A,
PLK1, EXOSC4, NOL11, KANK1, TXLNA, H2AX, AURKA, MSANTD2, RPL36AL, NOTCH2, POLE2, TIAM1, HOPX, EIF5, WEE1, ARF6, DKK1, ATP1B1, NGDN, MAT2A, CANT1, GALNT6, SOX9, TOMM70, JMJD6,
TMEM97, MPRIP, ADO, TOB1, DHX15, SCGB2A2, TLE1, RASA1, USP22, PSMD11, RIN2, ZBED5, USP1, RGS2, TUBB4B, HSPH1, PCNA, TNPO1, KRT14
